# clozapine-1654

Organism: Homo sapiens
Source: Harmonizome dataset CMAP Signatures of Differentially Expressed Genes for Small Molecules
Set type: small molecule perturbation
Association: gene-small molecule associations by differential expression of gene following small molecule perturbation
Measurement: gene expression by microarray

Increased expression (100):
ADAM17 ADPRM AK1 BAZ1B BTRC CCDC121 CDC42BPA CDK3 CHKB CMKLR2 COPZ2 EDRF1 EGFL7 ENPEP ERAP1 EXOC7 F3 FAM174B FILIP1L FSCN1 GAMT GNL3L GSK3A GSPT1 H2AC13
HECW1 HIP1 HSDL2 ICOSLG IFT38 IL11 IL4R INPP4A KAT6A KAZALD1 KIAA0040 KRI1 LEPR LINC00339 LUC7L3 LUZP1 LUZP4 MAP3K2 MARK4 MEIS2 METTL5 MFHAS1 MLLT10 MMP2 MSL3
NAB2 NEK1 NEK3 NOX1 NR4A1 NYNRIN PCDHGB5 PEX3 PIDD1 PIM1 PLD2 PLEKHA1 PRR4 RAB2A RAB3IL1 RAD51B RAP2B RBM19 RNF39 RPL35A RPS4Y1 SEMA4G SERPINA1 SIPA1L3 SLC24A3
SLC25A37 SLC27A5 SMARCA2 SRPRA SRSF8 STRN3 TENT5C TFG TIAM1 TK2 TLR5 TNFAIP1 TRIM25 TRMO TSPAN9 TTBK2 TWF1 VGF VPS26C XK ZCCHC24 ZER1 ZKSCAN1 ZNF75D ZNF862

Decreased expression (99):
- TOP6BL (TOP6B like initiator of meiotic double strand breaks)
- GLS2 (glutaminase 2)
- ELOVL4 (ELOVL fatty acid elongase 4)
- SLC2A4RG (SLC2A4 regulator)
- ABLIM3 (actin binding LIM protein family member 3)
- CGA (glycoprotein hormones, alpha polypeptide)
- GTF3C5 (general transcription factor IIIC subunit 5)
- MAP3K20 (mitogen-activated protein kinase kinase kinase 20)
- TMEM177 (transmembrane protein 177)
- FBXO22 (F-box protein 22)
- SLC25A28 (solute carrier family 25 member 28)
- ACAD10 (acyl-CoA dehydrogenase family member 10)
- TTC23 (tetratricopeptide repeat domain 23)
- TPRA1 (transmembrane protein adipocyte associated 1)
- UBQLN4 (ubiquilin 4)
- SKA1 (spindle and kinetochore associated complex subunit 1)
- CCNO (cyclin O)
- MYO1D (myosin ID)
- H2AC17 (H2A clustered histone 17)
- SMARCAL1 (SNF2 related chromatin remodeling annealing helicase 1)
- BCL2L2 (BCL2 like 2)
- KCNF1 (potassium voltage-gated channel modifier subfamily F member 1)
- PLEKHO1 (pleckstrin homology domain containing O1)
- FLJ22184
- ACTR3B (actin related protein 3B)
- ZBTB48 (zinc finger and BTB domain containing 48)
- MECR (mitochondrial trans-2-enoyl-CoA reductase)
- LNPEP (leucyl and cystinyl aminopeptidase)
- EFHD2 (EF-hand domain family member D2)
- CDKL3 (cyclin dependent kinase like 3)
- CCP110 (centriolar coiled-coil protein 110)
- BCL11B (BCL11 transcription factor B)
- METTL16 (methyltransferase 16, RNA N6-adenosine)
- DENND4A (DENN domain containing 4A)
- PARG (poly(ADP-ribose) glycohydrolase)
- RFTN1 (raftlin, lipid raft linker 1)
- LOC730101 (uncharacterized LOC730101)
- FUT1 (fucosyltransferase 1 (H blood group))
- MUM1
- CHPF (chondroitin polymerizing factor)
- TUBG2 (tubulin gamma 2)
- CTSK (cathepsin K)
- TRAPPC14 (trafficking protein particle complex subunit 14)
- SPATA2L (spermatogenesis associated 2 like)
- CTDP1 (CTD phosphatase 1)
- ADGRE5 (adhesion G protein-coupled receptor E5)
- SNAPC2 (small nuclear RNA activating complex polypeptide 2)
- NCAM2 (neural cell adhesion molecule 2)
- IDI2-AS1 (IDI2 antisense RNA 1)
- CLDN15 (claudin 15)
- TCTN2 (tectonic family member 2)
- PLD3 (phospholipase D family member 3)
- CASZ1 (castor zinc finger 1)
- CCNT1 (cyclin T1)
- SPAG4 (sperm associated antigen 4)
- NABP2 (nucleic acid binding protein 2)
- CD302 (CD302 molecule)
- CCT6B (chaperonin containing TCP1 subunit 6B)
- DFFB (DNA fragmentation factor subunit beta)
- CORO2A (coronin 2A)
- ZNF787 (zinc finger protein 787)
- SH2D4A (SH2 domain containing 4A)
- HMGCL (3-hydroxy-3-methylglutaryl-CoA lyase)
- NFE2L3 (NFE2 like bZIP transcription factor 3)
- HGSNAT (heparan-alpha-glucosaminide N-acetyltransferase)
- SLC2A8 (solute carrier family 2 member 8)
- BATF (basic leucine zipper ATF-like transcription factor)
- ZNF324 (zinc finger protein 324)
- FOXRED2 (FAD dependent oxidoreductase domain containing 2)
- ZC3H3 (zinc finger CCCH-type containing 3)
- ACVR2A (activin A receptor type 2A)
- MAST3 (microtubule associated serine/threonine kinase 3)
- SPSB1 (splA/ryanodine receptor domain and SOCS box containing 1)
- SIDT1 (SID1 transmembrane family member 1)
- OTUD3 (OTU deubiquitinase 3)
- IL15RA (interleukin 15 receptor subunit alpha)
- KCTD20 (potassium channel tetramerization domain containing 20)
- ZNHIT2 (zinc finger HIT-type containing 2)
- THBS3 (thrombospondin 3)
- CLEC16A (C-type lectin domain containing 16A)
- APOD (apolipoprotein D)
- NKAIN1 (sodium/potassium transporting ATPase interacting 1)
- RNPEPL1 (arginyl aminopeptidase like 1)
- CAMTA2 (calmodulin binding transcription activator 2)
- COG4 (component of oligomeric golgi complex 4)
- SEMA4D (semaphorin 4D)
- RECQL4 (RecQ like helicase 4)
- NPM3 (nucleophosmin/nucleoplasmin 3)
- C1orf56 (chromosome 1 open reading frame 56)
- NRGN (neurogranin)
- SLC16A6 (solute carrier family 16 member 6)
- CORO1A (coronin 1A)
- EFNA3 (ephrin A3)
- PLCB3 (phospholipase C beta 3)
- PCSK7 (proprotein convertase subtilisin/kexin type 7)
- ADCY6 (adenylate cyclase 6)
- CDC73 (cell division cycle 73)
- MITF (melanocyte inducing transcription factor)
- RABL3 (RAB, member of RAS oncogene family like 3)
